Organism: Homo sapiens
Source: Harmonizome dataset Tahoe Therapeutics Tahoe 100M Perturbation Atlas
Set type: drug perturbation
Association: gene-drug perturbation associations by differential expression of gene following drug perturbation
Measurement: gene expression by RNA-seq

Increased expression (100):
- AKAP12 (A-kinase anchoring protein 12)
- TXNRD1 (thioredoxin reductase 1)
- CXCL8 (C-X-C motif chemokine ligand 8)
- MCL1 (MCL1 apoptosis regulator, BCL2 family member)
- HIVEP2 (HIVEP zinc finger 2)
- EIF1 (eukaryotic translation initiation factor 1)
- PLOD2 (procollagen-lysine,2-oxoglutarate 5-dioxygenase 2)
- HDAC9 (histone deacetylase 9)
- BIRC3 (baculoviral IAP repeat containing 3)
- PDE4D (phosphodiesterase 4D)
- BASP1 (brain abundant membrane attached signal protein 1)
- AHNAK (AHNAK nucleoprotein)
- MT2A (metallothionein 2A)
- RPL23 (ribosomal protein L23)
- TPM3 (tropomyosin 3)
- TRIO (trio Rho guanine nucleotide exchange factor)
- HNRNPU (heterogeneous nuclear ribonucleoprotein U)
- SAMD4A (sterile alpha motif domain containing 4A)
- CCL5 (C-C motif chemokine ligand 5)
- SQSTM1 (sequestosome 1)
- GRAMD1B (GRAM domain containing 1B)
- PSMA7 (proteasome 20S subunit alpha 7)
- TM4SF1 (transmembrane 4 L six family member 1)
- ENO1 (enolase 1)
- NEDD4L (NEDD4 like E3 ubiquitin protein ligase)
- ADM (adrenomedullin)
- PPP1R15A (protein phosphatase 1 regulatory subunit 15A)
- IMMP2L (inner mitochondrial membrane peptidase subunit 2)
- ERRFI1 (ERBB receptor feedback inhibitor 1)
- BRD2 (bromodomain containing 2)
- KTN1 (kinectin 1)
- BTG1 (BTG anti-proliferation factor 1)
- SLC30A1 (solute carrier family 30 member 1)
- H3-3B (H3.3 histone B)
- ATF4 (activating transcription factor 4)
- DHRS7 (dehydrogenase/reductase 7)
- SLC39A10 (solute carrier family 39 member 10)
- PKM (pyruvate kinase M1/2)
- WAC (WW domain containing adaptor with coiled-coil)
- CRIM1 (cysteine rich transmembrane BMP regulator 1)
- PRRC2C (proline rich coiled-coil 2C)
- RPS8 (ribosomal protein S8)
- HLA-A (major histocompatibility complex, class I, A)
- RPL7 (ribosomal protein L7)
- CFLAR (CASP8 and FADD like apoptosis regulator)
- KIF5B (kinesin family member 5B)
- MAP4K4 (mitogen-activated protein kinase kinase kinase kinase 4)
- SFPQ (splicing factor proline and glutamine rich)
- PM20D1 (peptidase M20 domain containing 1)
- RPS17 (ribosomal protein S17)
- HNRNPA2B1 (heterogeneous nuclear ribonucleoprotein A2/B1)
- STC1 (stanniocalcin 1)
- ZSWIM6 (zinc finger SWIM-type containing 6)
- RPL37A (ribosomal protein L37a)
- MED13 (mediator complex subunit 13)
- YWHAZ (tyrosine 3-monooxygenase/tryptophan 5-monooxygenase activation protein zeta)
- MYL6 (myosin light chain 6)
- S100A11 (S100 calcium binding protein A11)
- ZC3H11A (zinc finger CCCH-type containing 11A)
- FAM107B (family with sequence similarity 107 member B)
- MARCHF4 (membrane associated ring-CH-type finger 4)
- CALM1 (calmodulin 1)
- CLU (clusterin)
- RPS6 (ribosomal protein S6)
- SEPTIN7 (septin 7)
- FTL (ferritin light chain)
- DST (dystonin)
- MSN (moesin)
- H1-0 (H1.0 linker histone)
- DNAJC5 (DnaJ heat shock protein family (Hsp40) member C5)
- HSP90AB1 (heat shock protein 90 alpha family class B member 1)
- CYLD (CYLD lysine 63 deubiquitinase)
- AFF4 (ALF transcription elongation factor 4)
- SYNE1 (spectrin repeat containing nuclear envelope protein 1)
- RSPO3 (R-spondin 3)
- SOD2 (superoxide dismutase 2)
- GLS2 (glutaminase 2)
- S100A9 (S100 calcium binding protein A9)
- GABARAPL1 (GABA type A receptor associated protein like 1)
- PGK1 (phosphoglycerate kinase 1)
- PFN1 (profilin 1)
- BDP1 (BDP1 general transcription factor IIIB subunit)
- SEC62 (SEC62 preprotein translocation factor)
- RAN (RAN, member RAS oncogene family)
- GBE1 (1,4-alpha-glucan branching enzyme 1)
- PFDN2 (prefoldin subunit 2)
- CHD4 (chromodomain helicase DNA binding protein 4)
- RPLP1 (ribosomal protein lateral stalk subunit P1)
- DDX24 (DEAD-box helicase 24)
- PSMD7 (proteasome 26S subunit, non-ATPase 7)
- GPATCH2L (G-patch domain containing 2 like)
- TPI1 (triosephosphate isomerase 1)
- IER3 (immediate early response 3)
- FOSL1 (FOS like 1, AP-1 transcription factor subunit)
- RAP1GAP2 (RAP1 GTPase activating protein 2)
- S100A6 (S100 calcium binding protein A6)
- FOXO3 (forkhead box O3)
- HLA-B (major histocompatibility complex, class I, B)
- TIPARP (TCDD inducible poly(ADP-ribose) polymerase)
- FNIP1 (folliculin interacting protein 1)

Decreased expression (100):
HSPA5, HSP90B1, ERO1A, ROBO2, ITGB1, IGF2, TOP2A, RERE, BICC1, FTH1, UBASH3B, P4HB, PYGL, CALU, EFNA5, GFPT1, JUN, YME1L1, NHSL1, GLIS3, VIM, TBC1D8, EDIL3, TFPI2, NEBL,
TPD52, PDIA6, COPA, FGB, SCD, PDE8A, TTC3, STAT3, VMP1, MT1X, ANKRD28, PRR16, MAP3K5, SEC31A, COG5, ZFAND3, MKLN1, EHBP1, MKI67, PDLIM5, GLG1, LMAN1, RTN4, UTRN, CYRIB,
SEMA3A, ZNF292, TMEM131, RBPJ, HSP90AA1, PTP4A1, ASPH, EIF2AK3, APP, GOLT1B, SYNE2, PDIA3, OSMR, ASH1L, KHDC4, DPYSL2, QKI, ADGRG6, APBB2, CNKSR3, SEC24D, DOCK4, ACTN1, PPP2R5E, RASSF8,
RPS2, PRRC1, GPRC5A, SEC24A, RAB1A, GNAS, EGR1, CHN1, NCOA7, GORASP2, NFIA, GADD45B, FBXO11, BMP5, UBE4B, FGA, FAM168A, EPC1, NEGR1, TMED10, GNB1, LAPTM4A, RPN2, TMEM123, SPIDR

Gene list: Homoharringtonine_NCI-H2030
Homoharringtonine perturbation in NCI-H2030 cell line (Tahoe Therapeutics)
